Organism: Homo sapiens
Source: Enrichr library LINCS L1000 Chem Pert Consensus Sigs
Set type: genes differentially expressed after treatment with a drug or compound
Resource: https://maayanlab.cloud/sigcom-lincs/#/Download

Up-regulated or higher (245):
ABCC5, ACAA1, ACTA2, ACTN1, ADAMTS1, ADAMTS5, ADCY2, ADD3, ADGRA2, ADGRL2, AEBP1, AGR2, AHCY, AK4, ALAD, ALCAM, ALDH1A3, AMIGO2, ARMCX3, ATP10D, AZU1, BEX4, BHLHE41, BIRC3, C1R,
C1RL, C1S, CALD1, CAMK2G, CAMK2N1, CAPRIN2, CASP1, CASP4, CCL20, CCND2, CCNE1, CCNF, CDC20, CDC42EP3, CEBPB, CFH, CHST2, CISD1, CLCA4, CLDN7, CLEC2B, CNN1, COL14A1, COL15A1, COL3A1,
COL4A5, COL5A1, COL5A2, COMP, CPM, CRK, CRP, CSTA, CTSK, CYB5R3, CYP2J2, CYP51A1, DACT1, DDX3Y, DEPP1, DIPK1A, DIXDC1, DTX4, E2F2, ECM2, EDNRA, EFEMP1, EFNB2, EIF1AY, EIF5,
EIF5A, ELOVL1, ENC1, ENO3, ENPEP, EOGT, EPHA3, ETNK1, FABP7, FADS1, FADS2, FAM111A, FAP, FBXL7, FEZ1, FNDC3B, FOXA1, FRZB, GALNT6, GAPDH, GAREM1, GATA2, GBP1, GCH1, GGA1,
GLDC, GNA11, GNA15, GOLT1B, GREM1, GSTM3, GTPBP8, GUCY1A1, HBD, HDAC9, HLA-DRA, HMBS, HMGB3, HMGCS1, HSD17B11, HSD17B2, HYOU1, ID4, IGFBP2, IGFBP5, INHBA, ISG20L2, ISL1, ITGA8, JAM3,
JPT1, JUNB, KCNAB1, KHDRBS3, KIF1A, KRT5, LBH, LGALS1, LHFPL6, LMO4, LTBP1, MAGEA3, MAGEA6, MANSC1, MAP4K4, MAPT, MARCKSL1, MATN2, MEIS2, MFAP5, MGP, MICAL2, MME, MMP10, MMP12,
MPRIP, MPZL2, MRPS16, MSMB, NAV3, NCAM1, NEDD9, NFIB, NINJ2, NKX3-1, NPY, NR2F1, NR2F2, NREP, NT5E, NUP85, NUSAP1, OAT, ODC1, OGFRL1, OSTF1, P4HA1, PCDH9, PDGFD, PDIA3,
PEX11A, PFKL, PIEZO1, PLAT, PLSCR3, PLXNC1, POSTN, PPOX, PPP1R3C, PRAME, PRKD1, PRKD3, PTGDS, PTHLH, PTP4A3, R3HDM2, RAB32, RAB6B, RAP1GAP2, RAP2A, RARRES1, RCAN1, RGS4, RPN2, RTN3,
SCRG1, SEC61G, SELENOP, SERPINB5, SERPINF1, SFRP4, SKP2, SLC20A1, SLC24A3, SLC26A2, SLC33A1, SLC44A1, SLC44A4, SLC4A7, SOBP, SPINK1, SQLE, SSPN, STEAP1, STK26, STT3A, SULF1, SYT1, TAGLN, TBL1XR1,
TFPI2, THBS1, TKTL1, TMEM258, TMEM47, TNFAIP2, TOX3, TRIB2, TRIOBP, TSPAN12, TSPYL5, UROD, VCAN, VIM, VNN1, WT1, WWTR1, YWHAH, ZEB2, ZNF83

Down-regulated or lower (248):
CTSV, MKKS, LIN28A, NKX2-1, SLC39A8, GALNT12, NOSIP, LAP3, TMPRSS3, HTATIP2, CXCL14, ABCC3, CSK, SH3BP4, PBK, IRS1, CHRDL1, TMEM230, CD200, ANXA9, IL17RB, CRNKL1, CD163, CTSC, MARCO,
ADH5, MLPH, FBP1, BEX3, ST6GALNAC2, ASS1, TMEM131, AQP9, PODXL, PLPP2, UGP2, CDS2, FPR3, SMAD7, GAD1, RAB17, CNBP, POLR1D, NFE2L3, RNF44, PHF11, FABP4, CD55, VAMP8, BMP7,
SERPINA1, ALDH5A1, TOB1, ADIPOQ, HPGD, L1TD1, OASL, SPP1, COMMD10, PLEKHM1, MS4A1, MGLL, SLC12A8, DSTN, RGCC, IGF2BP3, HP, DST, TMEM243, GPHN, MYO5C, WASHC4, P4HTM, FSD1, BLNK,
SERPINB9, AIM2, MET, FAM3C, MICU2, PPARG, MUC16, FGFR1, CXCL13, TFF1, PLCG2, LY6E, NLRP2, NES, LAMP3, PUS7, OGDHL, SLC38A2, TXNRD1, SNX5, SNX10, ESR1, ABHD6, CD9, IDH3B,
LOXL2, BAG1, SERBP1, MDFIC, CDA, TGFBI, PCK1, KIF20A, DSP, EPB41L4B, LOX, KDM3A, NEBL, SERPINA3, ABLIM1, DUSP1, LPL, NME1, EPHB2, DSG1, NTRK2, RASGRP1, CAV1, MT1M, HSPA8,
SYBU, OAS3, SNRPB, LIMA1, AMDHD2, DNAJB6, MMADHC, PSMD6, CLU, CLIC3, OAS1, CD53, CCNB2, IDO1, LRP4, MAN1C1, L1CAM, COLEC12, IL7R, SPOCK2, PPL, FGF9, APBB2, EMP1, PLAC8,
PDE4A, CD40, AKAP11, SELL, BCAT1, RNASET2, ADGRE5, PLCB4, APPL2, CRABP1, KRT1, GRHPR, MRPS2, GRINA, STC2, NMNAT2, LAMP5, TTC39A, NQO2, SRSF1, AUTS2, RAMP1, ADIRF, MRPS30, KCTD14,
SLC19A2, CFB, NQO1, SERPINA5, HMOX1, SLC38A1, DLD, GNAS, RAB8A, JADE2, IKZF1, CLDN3, COTL1, MTHFD1, GATA3, COBL, SLC35G2, HLA-C, MT1E, OXA1L, SCARA3, COL6A1, PKIG, CSNK1A1, ALDH2,
PAPSS2, BCAR3, ABCC1, MDK, GPX3, SOX9, MREG, RRBP1, MTRR, HAPLN1, RBP4, MSRB1, EEF1A2, CHST15, EGF, TIAM1, FOXD1, CA2, SH3GL3, CA12, MTCL1, SUPV3L1, UNG, PCNA, VDAC1,
TBCC, ATP6V0E1, ISCU, DCPH1, RREB1, G0S2, CUL1, TRIP6, NRIP1, SALL1, SCGB2A1, RFTN1, MUC5B, SLC1A1, SLCO4A1, ATP6V1D, NFATC3, ENPP1, CCR7, PAX5, RHEB, UGDH, UAP1L1

Gene set: Dimethylformamide
